Gene set: CAMK2G knockdown 96h HT29
Species: Homo sapiens
Database: Enrichr library L1000 Kinase and GPCR Perturbations
Set type: genes differentially expressed after knockdown, knockout, mutation or overexpression of the named gene
Resource: https://clue.io/

Up-regulated or higher (300):
ADAM3A, CLK2, HTN3, HNF1B, OR7C1, STRN, TCTN1, EPHA5, ZNF770, MTERF1, KCNV2, GRIN2C, CDX2, PRY, HES2, CDKL1, FGF7, LUZP2, OR3A2, GLP1R, CMKLR1, OR7E19P, RAB40A, NFATC3, CAPN11,
CRYGB, GNG7, GTPBP1, DUS4L, NPC1L1, PACSIN3, FASLG, CEP250, TUBB7P, SLURP1, RBM34, CA8, ADAMTS7, CDK10, KIF24, XRCC4, KNG1, FRK, PUS3, MAGEA11, RPL13, GTF3C5, ASH1L, ALPI, ZNF480,
GRIA3, LOC100287590, AGAP2, RO60, ZNF814, C1orf50, NR6A1, SMIM2, ECSIT, POLI, GON4L, TTPA, SLC12A4, ADRB1, ABCA2, SULT1B1, GNG12, ABCC9, STAMBPL1, MCF2, STAP2, ZNF287, PRKAR2B, DIAPH3, RNF32,
DRICH1, REM1, IFT54, ZNRD2, CACNG5, INO80B, BICDL1, PTGDR, CCDC81, AMT, CLMN, MRPL18, ACSBG2, CBARP, NACA2, IL5, MRTFA, TF, GFRA2, CTAGE1, SMCHD1, GYS2, TYW2, FAM174B, KIR3DX1,
OSBPL7, H2AC16, DOCK5, NR1I2, CACNB4, PTPRJ, PRKAA2, GRIK2, ZNF225, RBFA, TNP2, OPRL1, SLC25A4, GLRX3, CLBA1, CAPZB, NUP133, ADRA1A, FJX1, LINC00837, GP6, P2RX3, CYB5B, ATG14, ERC2,
CDY1, MAPK4, SCN10A, BEGAIN, VPS37A, MTSS2, GJA3, TMEM254, TLR8, POLR3B, ELL, ST8SIA3, LTB4R, NOP14-AS1, PFKFB1, USP22, ARL14, CD4, NUDC, ADAM20, B9D2, CDADC1, FLJ13224, FOXD3, GM2A,
ZNF324B, CHRNB3, EIF4E, KCNA10, PCYT1B, HTN1, LILRB5, ATP5F1A, GALR1, KRR1, CACNA1D, GOLGA6A, KCNA4, PYGO1, SAA3P, ABCD2, GSE1, TRMU, ERCC1, PYHIN1, ZNF835, TEX13A, TDRD3, IFT52, PPP1R3A,
BRAF, TSBP1, SPAG8, FERRY3, SCN7A, MLL4, ALDH1L1, SNAI1, KMT2D, IL22, ADARB2, CYRIA, IQSEC3, CACNG4, LOC400084, NECTIN1, PRX, H3C2, SPCS3, RPA4, NLRP1, CNTFR, PAFAH2, CLEC4E, SFT2D2,
TTTY2, H3C7, PRO2012, POU3F2, IFI16, DNAAF11, ADGRL3, BBS7, NDUFB6, CYLC1, FLJ11292, HLCS, ZNF254, NXF2, TSSK1B, GSC2, TP63, KCNJ6, GFM1, CNTN5, ABR, PLCH1, TEX12, CCDC181, EVX1,
BCCIP, LIMK2, TBX1, H1-5, SOX14, CTIF, FAM13C, GALR2, TAS2R14, ZNF155, CCDC134, CYP2D6, OSBP, DRP2, DKFZP434C153, ZNF224, FAM204A, THSD4, KCNMB4, LARGE1, RAPSN, SNU13, KLF5, LAS1L, DCAF1,
FBXO24, TMEM47, SIRT6, PHF24, MAP1A, UBQLN3, KLF17P1, FBXO4, GABRB2, HMGN5, H1-3, ANGPTL3, UNC5C, LPCAT3, A4GNT, VARS1, PMVK, MAPK8IP3, OR7A17, EPM2A, STYK1, KIFC3, NRIP2, TXLNG, ANKMY1,
ZNF518A, POU4F2, GPRIN2, DDX52, HNRNPA3P1, PBX2, EIF2D, H2BC15, SIX5, ANKFY1, DGKG, F13B, NPY4R, KCNQ3, DNAAF8, CHRNA2, FTSJ1, LCOR, FBLN2, ANKRD36BP2, WDR25, LUZP1, TRAPPC6A, USP29, PCDHA3

Down-regulated or lower (300):
AAMDC, ABCA4, ABCC10, ACADL, ACSM1, ACSM5, AIMP2, ALKBH4, ANKRD13C-DT, AQP6, ARMC7, ASCC2, ATF2, ATF6, ATP5F1C, ATP5F1D, BCL10, BNIP2, BRF1, CACTIN, CASR, CCDC121, CCDC86, CDK20, CDK5RAP1,
CEBPB, CENPB, CENPM, CEP43, CHST8, CKLF, CLCN4, CLEC16A, CNGB3, CNN2, COG2, COL13A1, COPS7B, CPSF1, CRYBB3, CRYGD, CSNK1A1, CTDNEP1, CTNNBL1, CYB561D2, CYTH3, DCUN1D4, DGKQ, DHX34, DNA2,
DNMT3L, DOCK3, DRD2, DSC3, DUSP6, DVL3, DZANK1, EGOT, EPHA3, ETV7, FAAP100, FAM162A, FBXO46, FKRP, FLJ21369, FNDC8, FOLH1B, FOXL1, FRMD8, FRS3, FSHR, GABRR2, GATB, GMEB1, GPR35,
GRTP1, GTF3C2, GTPBP3, H1-0, H2AC17, H2AP, H2AX, H3-4, HDGFL3, HERC4, HLA-DOB, HMGB2, HNF4A, HNRNPA3, HOXA3, HOXB3, HTR6, HYAL3, HYDIN, IFNA2, IFNA6, IL17RC, INHBB, INTS14, ITPR1,
JPT2, KANSL3, KIDINS220, KIFC1, KPNA5, KRTAP5-8, LARP1, LBH, LHPP, LHX5, LIM2, LMX1B, LOC100131510, LOC100506571, LOC100507164, LOC730227, LRP5, LRRC20, LRRC49, LSM14A, LSR, LYL1, MAP2K4, MBL1P, MBOAT7,
MCM7, MED28, METTL16, MGMT, MLLT10, MMP9, MMRN1, MPHOSPH8, MRPL49, MRPS16, MSANTD2, MTHFR, MTHFSD, MTMR12, MTNR1B, MYD88, MYO7B, NAA50, NAA80, NACA4P, NCOA3, NDFIP1, NDUFA2, NDUFAF4, NDUFB2,
NET1, NEU2, NHLH2, NKAIN1, NOL10, NOP56, NOS2, NPFF, NPHP1, NPPC, NR2F6, NRXN2, NSD2, NSUN5P2, NT5M, NTAQ1, NXT1, OAS1, OAZ1, OCEL1, OR2J2, OR3A3, P2RY1, PAH, PCDHGA9,
PCYT1A, PDPK1, PFKFB4, PIK3C2A, PITPNM1, PKMYT1, PLAGL2, POGLUT1, POLR2J, POPDC2, POU2F2, PPIP5K1, PPP1CB, PPP1R26, PPP3CB, PPP4C, PPP4R4, PRDX6, PRRG2, PRUNE1, PURG, QPCTL, RAD51, RBBP9, RCC1,
RCE1, RECQL4, REEP5, REV1, RFC4, RFPL2, RGSL1, RIF1, RITA1, RPL19, RPL21, RPL23A, RPL7A, RPLP0, RPLP1, RPS12, RPS18, RPS6, RRN3, RUSF1, SAFB2, SCAMP4, SCNN1G, SGK2, SH3GL1,
SHH, SLC12A9, SLC22A14, SLC30A5, SLC52A2, SLC5A6, SLC8B1, SMAD5-AS1, SMG6, SNTB2, SNX10, SPATS2, SPN, SPRY4, SPTSSA, SREK1, SSX5, ST3GAL4, STK3, STK4, STMN1, STX10, SUN1, SUZ12, SZT2,
TADA3, TAF11, TAF1A, TBC1D10B, TBX2, TCEAL4, TEC, TES, TEX13B, TFAP4, TGFBR1, THAP12, THEM6, TIA1, TIPARP, TMEM14A, TMEM214, TMEM63A, TNFRSF9, TNIP2, TOR4A, TP53, TP53AIP1, TRAF3IP2, TRMT44,
TROAP, TTBK2, TTC4, TUBGCP4, UBE2B, UBE2W, UBOX5, UNC50, URB2, UTF1, VWA7, WSB2, WTAP, YES1, YIF1B, ZFTA, ZIC4, ZNF234, ZNF253, ZNF276, ZNF506, ZNF614, ZNF667, ZNF669, ZSCAN26
